# VN1R2 knockdown 96h MCF7

Organism: Homo sapiens
Source: Enrichr library L1000 Kinase and GPCR Perturbations
Set type: genes differentially expressed after knockdown, knockout, mutation or overexpression of the named gene
Resource: https://clue.io/

Up-regulated or higher (300):
SMCP, COX16, UTP14A, AGRP, TARS2, QTMAN, WRNIP1, GPSM3, PGK2, UQCC1, AGFG2, PHLPP1, B9D1, MRNIP, ZPR1P1, ULK4, TM2D3, HOXA3, CHST8, DKFZP434A062, CERK, COL19A1, KCNE1, NDST1, ZNF221,
CHRNA4, DZIP1, IRS4, PCDHGA8, PPP1R2C, PLCH1, KRT37, ZNF696, GATA3, CRYBB2, HNRNPDL, TIAM2, LHX5, HNRNPM, RPL7A, NSUN5P2, TUB, DEF8, KCNJ10, CACNA1B, SLC1A7, BMP8A, DCAF1, INE1, RHPN1-AS1,
CHMP5, OR51E2, PRODH, DOT1L, FAM182B, UNC119, RPL32, MAPKAPK5-AS1, MTNR1B, SMPD2, GABRQ, DTX3, GABRB2, MGAT5, SHBG, MAMLD1, TREM2, DNAH9, MAU2, KIAA0319L, CA5B, IGLV6-57, SPPL2B, HTR4, UBQLN3,
HEXA, PTPN7, WNT6, ADISSP, SLTM, NCKIPSD, PIGP, PRDM9, SCRT1, C5AR2, IL11RA, RBM4, RPS15A, DRD5, DRD2, NR1H2, IFT56, PROZ, SPAG4, KAT2A, RBM28, TRBC2, PDE7B, SPATA6, CHAT,
RPS4X, AGBL2, ALDH6A1, ABHD18, GJA8, PRY, TAS2R14, TMPRSS5, CABP5, DIS3, ZNF154, RARS1, PRDM8, MRPL41, RNF122, BRMS1, MRPL24, TRIM9, OR10C1, CELSR1, SNTG2, PFKFB4, CTPS2, DTWD1, ASIC3,
NDUFB6, PDIA2, PPIL6, FKBP14, TPSG1, LGALS13, PIK3R3, SRSF1, GJA9, RPL27, OSBP, CHD7, PDE1C, RPS27, ERICH1, RPS19, CCDC70, SPTLC3, REM1, PEX11A, OPRD1, PMP22, HSD17B4, FGF22, ADAMTS13,
C22orf31, BNIP3, TBC1D2B, RPL41, EPCIP, RBMX2, FAM120A, APOO, CFAP74, SNX1, TRIM45, SLC6A11, HEYL, H1-4, RHOBTB2, DYNC2LI1, SCN10A, ALDH8A1, SPTBN2, EMC2, GUCY1A2, PGLYRP1, RPLP0, SRPX2, HDAC11,
CREM, ARFGAP3, PKD1L1-AS1, RPS15, CFAP46, OPN1SW, RPS23, TTYH1, LPA, TBC1D12, TUBGCP5, DDX17, HIGD2A, ADARB2, NMUR1, RREB1, CDK6, AARS1, ZNF446, TNR, ADAMTS12, NSUN5P1, ALDOC, FGF20, DYNC2I1,
PPIA, DNASE1, NOTCH1, POR, ARMH3, ENTREP2, GUCY2D, TMEM45A, MFGE8, KDELR2, DPH5, WNT2B, MLLT10, KCNIP1, RUSC2, TRPV5, MPPED2, USE1, GMDS, CHD4, APOL5, JAK3, WNK1, AKAP4, PYROXD1,
GCKR, WBP1L, CRHR2, ALPK1, TLX3, USP2, RPS12, MC3R, ZC4H2, CCDC40, NTN3, COL17A1, FRMD1, RSL24D1, FLJ20712, P2RX2, AIRE, NCOR2, ADAM11, RO60, SRSF8, APOE, RPL23A, P2RX6, CUL9,
NECAB3, ADORA1, CDKL5, APH1B, CAPRIN1, LOC100507164, ACBD4, CHPT1, ERN1, TWNK, LRIT1, RCVRN, RTCA, KLHL35, LPCAT3, SACK1E, NPY6RP, DBP, MAPK4, GK2, PRKCD, TSFM, ACSM1, EXTL1, RBMXL2,
TRPM3, IKZF1, SLC16A4, CHST5, ZNF280B, RABGGTA, SHCBP1L, OR3A1, RAD17, BMP8B, RPS18, MAML1, FBXO24, ENY2, BIN3-IT1, WDR74, RASL12, APOC3, CSNK1G1, THRA, EPM2A, OR7A17, ARHGAP4, NRL, ALX4

Down-regulated or lower (300):
AAGAB, ABCG2, ABHD6, ACOXL, ACTA1, ACTL6B, ACTN3, AGL, AKR7A2, AKT3, ALKBH1, AMACR, ANKRD2, AP4S1, ARHGEF10L, ARHGEF7, ASIP, ATP5MC2, ATP6V1D, BCL7B, BMPR1A, BMPR2, C2orf72, CACNA1S, CACNB3,
CAPN11, CAPZA1, CARD10, CBS, CBX2, CCDC198, CCDC28B, CCNF, CD8B, CDC25A, CDC34, CDC6, CDH18, CEACAM21, CLIC4, CLK4, CLSTN3, CLTC, CNGB1, CPSF1, CPTP, CREB1, CRMP1, CRYBG2, CSN1S1,
CSN2, CUL2, CUX2, CYP3A43, DCLK2, DCP1A, DCUN1D4, DIABLO, DLD, DLG5, DMTF1, DNAJC7, DNM1, DOLPP1, DYNC1I2, E2F2, EDN1, EFHD2, EIF2AK1, EIF2S3, EIF4EBP2, EIF4G2, ENSA, EXOSC1, FCN1,
FGF18, FLII, FLT3LG, FOSL1, FOXE3, FRMD4B, FRS3, FZD5, GABRG3, GDF15, GMCL1, GNAI3, GNG3, GORASP1, GPATCH4, GPR161, GPR176, GPR35, GRM1, GRM8, GRN, GSN-AS1, GSTP1, GTF2IRD1, GTF3C4,
H2AC15, HCFC2, HCN2, HESX1, HLA-DQB2, HNF4A, HRH3, HYAL4, IFNGR2, ILK, ILRUN, IQCE, ITGB5, ITSN2, IVNS1ABP, KALRN, KANSL1L, KCNC4, KCND1, KHDC1L, KIF20B, KIT, KLHL18, KLHL20, KLHL21,
KLK13, KLRD1, KSR1, LATS1, LDB3, LGALS14, LGI2, LIM2, LIMK1, LMOD1, LMTK2, LOC157627, LOC400084, LPAR2, LRRC2, LST1, MAGEB3, MAGI1, MAP1A, MAP3K9, MAPK1, MARK2, MBOAT7, MEOX1, MFSD11,
MIER2, MINK1, MLH1, MOBP, MON1B, MON2, MOSPD3, MRPS35, MSLN, MYH2, MYL3, MYLK, MYOD1, MYOZ1, N4BP1, N4BP3, NAGPA, NAPG, NAV2, NBEAL2, NCK1, NEFL, NFE2L2, NFKB2, NFKBIE,
NISCH, NLRX1, NOD2, NOS3, NPAT, NPHP1, NPY, NRBP1, NRIP1, NRP1, NSUN3, NTAN1, NUDT15, NUP155, OVOL2, PAK1, PAK3, PANK2, PAPOLG, PAX8, PCDHA2, PCDHB1, PCDHGB5, PEX1, PHF20L1,
PIP5K1C, PKNOX1, PLAUR, PLCB2, POLQ, POU2F3, PSMB1, PSMB10, PSMB2, PSMD7, PTAFR, PTPN12, PVT1, PXN, RAB25, RAB2A, RAB40A, RABGAP1, RAD51B, RAD9A, RANBP10, RAP2B, RASSF2, RBBP9, RBM15B,
RBM25, RBP3, RELB, RERE, RGS3, RIF1, RNF216, RNFT2, RNMT, RNPEPL1, SCARA3, SEMA6A, SETD4, SF3B2, SLC19A4P, SLC25A21, SLC35B1, SLC44A1, SLC4A1AP, SLC5A6, SLC9D1, SLCO1B1, SMAGP, SORT1, SOSTDC1,
SPATA31C2, SPSB3, SQSTM1, SRR, STAT2, STK25, STK38, SULT4A1, TARBP2, TAS2R7, TBC1D22B, TBX5, TCEA2, TCL6, TEX28, TFDP3, TLL1, TMEM127, TMEM151B, TMEM254, TMEM9B, TNFRSF11B, TNS1, TP53AIP1, TRBV10-2,
TRIP11, TRPC1, TUBA3C, TUT7, TXNRD1, UNC13A, UPK1A, VAMP4, VPS35L, VWA7, WASHC5, WNT8B, YJU2, ZDHHC13, ZNF132, ZNF197, ZNF202, ZNF257, ZNF266, ZNF273, ZNF334, ZNF350, ZNF410, ZNF79, ZNHIT1
